BCL6 KD HUMAN GSE45838 CREEDSID GENE 1816 DOWN
Homo sapiens, ChEA3 benchmark signatures

Content: genes that go down after a single transcription factor is knocked out, knocked down or overexpressed (GEO study)

Genes (225):
ABCC12, ABCC6P1, ACOT12, ACP5, ACTL9, ADH1C, AFF3, AICDA, AKR1D1, ANKRD45, ARMC12, ARSJ, ART3, ASB11, ASZ1, ATP11A-AS1, ATXN8OS, B3GALT2, B4GALNT2, BCAR4, BCHE, BCO2, BCORP1, BPESC1, BTBD18,
C1QTNF1-AS1, C3orf85, C5AR2, C9, CAPS2, CARD6, CCDC158, CCDC80, CCDC89, CCL5, CD14, CDC14C, CDY1, CELF2-AS1, CEMP1, CES4A, CFAP46, CHGA, CLCA4, CLDN10-AS1, CMTM2, COL24A1, CPA3, CSNK1A1P1, CSNK1G2-AS1,
CTAGE1, CUBN, CYP2C19, CYYR1, DDX53, DEFB114, DIO1, DLK2, DNAJC5B, DNASE2B, DNM1P35, DNM3OS, DPH6, DPPA3, DQX1, ELOA2, EN1, ENTPD3-AS1, ERMN, ERVMER61-1, FAM47B, FAM47E, FAXC, FCRLA, FFAR3,
FIGLA, FLG2, FMR1NB, FOXD2, FRMPD2B, FSCB, GCNT3, GLI1, GNMT, GPR18, GPR55, GSN-AS1, GZMA, H2AC4, HBBP1, HDC, HMCN1, HOXA2, HOXA7, HPD, HSF5, IFI44L, IFIT1, IL12A-AS1, IL21,
IL4I1, INSL5, INSL6, IPCEF1, ITIH3, IYD, KCNJ2-AS1, KIT, KLK11, KLK6, KLRA1P, KRT20, LAMB4, LETR1, LHFPL1, LHFPL5, LIF, LINC00276, LINC00305, LINC00543, LINC00556, LINC00563, LINC00564, LINC00607, LINC00648,
LINC01103, LINC01215, LINC01220, LINC01233, LINC01516, LINC01521, LINC01532, LINC01844, LPP-AS2, LRRC2, LRRC8C-DT, LRRD1, LUM, LY6G6F, LYG1, MAGEA4, MAP3K7CL, MATN2, MCHR2, ME1, MEOX1, MIR30C2, MIR4296, MKNK1-AS1, MMRN1,
MNDA, MS4A6E, MYO18B, NAPSB, NDST4, NECTIN3, NEURL1B, NTN3, OTOR, OVAAL, PCDHGA6, PCDHGB6, PCSK2, PDC, PLCXD3, POPDC2, PRAC1, PRAMEF12, PROC, PROX1-AS1, PSORS1C3, PTCH2, PTH, PVALB, RAB31,
RAB40AL, RAG2, RANBP3L, RBM24, REEP6, RFPL1S, RSPO3, RUNX1-IT1, SCG2, SEMG2, SERPINB4, SGCZ, SH3GL1P1, SH3RF3-AS1, SHANK2-AS3, SHISA7, SLC10A4, SLC16A4, SLC35D3, SLC45A1, SPATA42, SPIC, SPZ1, ST8SIA6-AS1, STEAP1B,
TAS2R40, TAS2R5, TEKT2, TEKT3, TFAP2D, TFDP3, TMEM217, TMEM91, TNNI3K, TRAPPC3L, TTLL2, UCN2, UGT1A8, ULBP3, USH2A, VWA8-AS1, WT1-AS, XKRY, ZC2HC1B, ZDBF2, ZNF29P, ZNF334, ZNF355P, ZNF560, ZNF804B
